Organism: Homo sapiens
Source: Harmonizome dataset DeepCoverMOA Drug Mechanisms of Action
Set type: drug perturbation
Association: gene-small molecule associations by differential expression of gene following small molecule perturbation
Measurement: protein expression by mass spectrometry

High expression (99):
HSPA1L BAHCC1 HSPA1A HSPA6 CLU HSPB1 GLUL MYT1 BAG3 PDCD4 ENDOV SERPINH1 DNAJB1 P4HA2 DNAJB4 DNAJA4 CDKN1A VSIR ENOX1 SQOR KDM5B PTPRS SORBS1 ALDH3B1 ALK
STARD3 PBXIP1 SEMA3C TRIM16 SMARCA1 HSPA2 PTPRD PTPRF HSPA8 TRIM2 MICB PSAP HSP90AA1 HSPH1 HSPE1 TJP3 TSPYL2 RAB11FIP2 DNAJB2 TFDP2 GNA12 HIBCH HSBP1 KMT2B PHLDA3
SOD1 AHSA1 CLN3 DCDC1 TSPYL1 HSP90AB4P TRIML2 HIKESHI BANF1 FAS IRF6 RBM47 NUCKS1 FTL STAT2 NPNT IFIT1 HSPA4L SPR TMLHE BID HSP90AB1 MLXIPL CUL9 TPM4
ALKBH6 EFCAB7 GPX8 GOLPH3L SULT1A1 UBQLN1 ZNF451 SULT1A3 ZNF148 PPL PHLDB3 DNAJA1 TMEM263 NUCB1 DNAJB5 LAMB3 NHSL3 SNX19 CD99 ALDH2 SDHAF4 TIMP2 MAP2 COL6A1

Low expression (99):
- STK35 (serine/threonine kinase 35)
- FBXL6 (F-box and leucine rich repeat protein 6)
- FOSL1 (FOS like 1, AP-1 transcription factor subunit)
- TNS4 (tensin 4)
- FBXO5 (F-box protein 5)
- LRRC42 (leucine rich repeat containing 42)
- JUNB (JunB proto-oncogene, AP-1 transcription factor subunit)
- AP5B1 (adaptor related protein complex 5 subunit beta 1)
- AEN (apoptosis enhancing nuclease)
- PEX6 (peroxisomal biogenesis factor 6)
- RRM2 (ribonucleotide reductase regulatory subunit M2)
- PCLAF (PCNA clamp associated factor)
- CLK3 (CDC like kinase 3)
- PRKCH (protein kinase C eta)
- TIFA (TRAF interacting protein with forkhead associated domain)
- MCM10 (minichromosome maintenance 10 replication initiation factor)
- GRK6 (G protein-coupled receptor kinase 6)
- SYTL3 (synaptotagmin like 3)
- WDR76 (WD repeat domain 76)
- CLSPN (claspin)
- LRR1 (leucine rich repeat protein 1)
- CHEK1 (checkpoint kinase 1)
- ONECUT2 (one cut homeobox 2)
- DTL (denticleless E3 ubiquitin protein ligase adapter)
- TRIM39 (tripartite motif containing 39)
- KIF18B (kinesin family member 18B)
- HPS5 (HPS5 biogenesis of lysosomal organelles complex 2 subunit 2)
- SETX (senataxin)
- RDH10 (retinol dehydrogenase 10)
- MLPH (melanophilin)
- RAF1 (Raf-1 proto-oncogene, serine/threonine kinase)
- ABHD15 (abhydrolase domain containing 15)
- RADX (RPA1 related single stranded DNA binding protein, X-linked)
- PHLDA2 (pleckstrin homology like domain family A member 2)
- NR1D1 (nuclear receptor subfamily 1 group D member 1)
- MAP4K3 (mitogen-activated protein kinase kinase kinase kinase 3)
- CDCA7 (cell division cycle associated 7)
- MASTL (microtubule associated serine/threonine kinase like)
- SRRD (SRR1 domain containing)
- RECQL4 (RecQ like helicase 4)
- TMEM200A (transmembrane protein 200A)
- CDK1 (cyclin dependent kinase 1)
- EXO1 (exonuclease 1)
- RIPK1 (receptor interacting serine/threonine kinase 1)
- SLBP (stem-loop histone mRNA binding protein)
- ID1 (inhibitor of DNA binding 1)
- KLHL42 (kelch like family member 42)
- FANCG (FA complementation group G)
- NEK4 (NIMA related kinase 4)
- SPATA2L (spermatogenesis associated 2 like)
- DNA2 (DNA replication helicase/nuclease 2)
- ATAD2 (ATPase family AAA domain containing 2)
- LIMK2 (LIM domain kinase 2)
- LIMK1 (LIM domain kinase 1)
- MYBL2 (MYB proto-oncogene like 2)
- SAPCD2 (suppressor APC domain containing 2)
- CASP8AP2 (caspase 8 associated protein 2)
- TRIM27 (tripartite motif containing 27)
- BRIP1 (BRCA1 interacting DNA helicase 1)
- BRCA1 (BRCA1 DNA repair associated)
- CHUK (component of inhibitor of nuclear factor kappa B kinase complex)
- ZBED4 (zinc finger BED-type containing 4)
- HIVEP1 (HIVEP zinc finger 1)
- FBH1 (F-box DNA helicase 1)
- LRCH4 (leucine rich repeats and calponin homology domain containing 4)
- SENP5 (SUMO specific peptidase 5)
- FTSJ1 (FtsJ RNA 2'-O-methyltransferase 1)
- DENND6A (DENN domain containing 6A)
- PRR14L (proline rich 14 like)
- BARD1 (BRCA1 associated RING domain 1)
- TNFRSF12A (TNF receptor superfamily member 12A)
- RAD51 (RAD51 recombinase)
- DYNC2I2 (dynein 2 intermediate chain 2)
- STK33 (serine/threonine kinase 33)
- AKT1 (AKT serine/threonine kinase 1)
- GRAMD1A (GRAM domain containing 1A)
- ORC6 (origin recognition complex subunit 6)
- TGFB1 (transforming growth factor beta 1)
- CEP78 (centrosomal protein 78)
- NUP37 (nucleoporin 37)
- TNFRSF6B (TNF receptor superfamily member 6b)
- ALS2 (alsin Rho guanine nucleotide exchange factor ALS2)
- DUSP4 (dual specificity phosphatase 4)
- ERBB2 (erb-b2 receptor tyrosine kinase 2)
- HOXB4 (homeobox B4)
- CDK4 (cyclin dependent kinase 4)
- MARCHF7 (membrane associated ring-CH-type finger 7)
- BLM (BLM RecQ like helicase)
- SPRY4 (sprouty RTK signaling antagonist 4)
- CDC20 (cell division cycle 20)
- ZRANB3 (zinc finger RANBP2-type containing 3)
- CDK17 (cyclin dependent kinase 17)
- ADCY3 (adenylate cyclase 3)
- NLRP2 (NLR family pyrin domain containing 2)
- USP37 (ubiquitin specific peptidase 37)
- THAP4 (THAP domain containing 4)
- SATB2 (SATB homeobox 2)
- CCNA2 (cyclin A2)
- ESCO2 (establishment of sister chromatid cohesion N-acetyltransferase 2)

Gene list: NVP-BEP800
Link: https://pubchem.ncbi.nlm.nih.gov/compound/25210273
